# TFAP2C

Organism: Homo sapiens
Source: Harmonizome dataset LINCS L1000 CMAP CRISPR Knockout Consensus Signatures
Set type: gene perturbation
Association: gene-gene associations by differential expression of gene A following perturbation of gene B
Measurement: gene expression by L1000 assay

transcription factor AP-2 gamma (activating enhancer binding protein 2 gamma). The protein encoded by this gene is a sequence-specific DNA-binding transcription factor involved in the activation of several developmental genes. The encoded protein can act as either a homodimer or heterodimer with other family members and is induced during retinoic acid-mediated differentiation. It plays a role in the development of the eyes, face, body wall, limbs, and neural tube. [provided by RefSeq, Jul 2008] (NCBI Entrez Gene Database, 7022)

Increased expression (249):
AKR1C3 OLFM4 GNAS POU2AF1 GLOD4 GJA1 SERPINB5 JCHAIN SPINK1 AOC1 LGALS4 AKR1B10 TPD52 IGFBP5 S100P CEACAM6 ITGA6 GPX2 ALOX5 ADIRF KRT19 S100A2 H1-2 GPRC5A INHBB
NEAT1 ALDH3A2 REG1A CD38 RAMP1 FRZB EMP1 UXT TRIB2 ID1 SNAI2 MZB1 AKR1C2 AKR1C1 DSP MALL EZR HIRA GCNT3 KLF5 PLBD1 PERP CCL20 COL6A2 AEBP1
TPSAB1 CLEC2B MMP12 CXCL14 FABP1 ANXA4 TMEM176B CNN3 HSD11B2 FBLN1 PLA2G2A HK2 GADD45A ASS1 TM4SF1 FCGBP ABCC3 MXRA5 CP CHI3L1 TDP2 DUOX2 PRSS3 H2BC5 ACTA2
HNMT CASP10 TIMP3 CNOT4 SDC1 WASL CEACAM1 LEF1 SELENOP MAFB CEACAM7 COLEC12 ID3 PLPP3 MAOA CES1 SMAD7 CHST2 COL6A3 CTSE TMPRSS4 CCNB1 IFI6 TNS3 FZD5
RIMS3 CTSZ USP7 TGIF1 FTH1 LAMB3 ID2 MGP PIK3CA TMEM176A TSPAN7 CCNG2 MET EGFL6 GSTT1 EIF2S3 SLC38A1 REG1B H2AC6 CFI ZNF395 HEPH APOBEC3G NMU IPO13
EPS8 SATB2 PMP22 ARNT2 PLS1 MT1G PDLIM1 CTSH TSPAN8 C2 TESK1 HPCAL1 C21orf91 IDH1 POSTN LUM VEGFA CDH17 PTGDS TCIRG1 HLA-DQA1 SFN CXADR TNFRSF17 ZDHHC6
A2M RGS16 MUC2 EPB41L4B STC1 TAX1BP3 TMPRSS2 EPHB2 PI3 COL6A1 CCL13 GSDMB CTSA ACKR3 FUCA1 SULT1C2 PTK2B PTPRO TFPI TMEM70 FNDC3B DKK1 FDX1 PLEK2 BAG2
CLTB EPS8L3 SUPV3L1 ITFG1 ITGB4 SWAP70 HSPB1 GDPD3 MYCBP F2RL1 RNASE1 GPA33 MPC2 REEP5 TENT4A CLEC3B CD14 KRT81 ABCG1 SPINK4 CLDN4 CHIC2 PTP4A1 CLCA4 GRK2
SLCO4A1 FAM3C ATP6V1C1 POLR2J IGFBP2 HMOX1 KRT17 TMEM158 CLDN7 LMO3 DEPP1 CXCL13 PRSS23 MAB21L2 FXYD3 REG3A CHN1 TPST2 ATP5MF MEST PRAME CD209 SLC16A1 UCHL3 LHFPL2
CHPT1 OSTF1 FGG C1QA MAF SLCO1B3 CDA G6PD PLXNA1 POLDIP2 TUBA4A VSNL1 C1QB PLA2G4A SH3BGRL3 CCN3 FERMT1 HPRT1 PCDH9 HOPX LPAR6 IFI30 PSMF1 S100A10

Decreased expression (250):
PTK2, PROM1, TSPYL5, PIP, GAS1, RET, ABCC4, SFRP1, NOTCH2NLA, MBD1, RCAN1, SYNGR3, FRY, ASCL1, SACS, TNFAIP3, ASRGL1, ZBTB20, GNAQ, PDZK1, CXCL12, ITGB3, QKI, AGTR1, PIP4K2A,
CLEC11A, OCRL, CLU, ARHGEF10, OXTR, HOXC10, CARMIL1, BIN1, PPBP, CIT, CGA, MYH10, SELL, SLC22A4, REEP1, RBPMS, IRX5, SCGB2A1, HELLS, PADI2, SNCA, RAB11FIP1, ADGRE1, PBX1, PXDN,
STK10, GSDME, MB, PRUNE2, SNAP25, DLK1, NOVA1, KIF20A, NRIP3, HAL, NR2F2, CXCL1, CRISP3, HNRNPA1, SYNE1, ARMCX2, FTO, PRKCQ, SLC25A37, SLC39A6, ARID4A, LMCD1, CXCL6, DHTKD1, SCGB2A2,
LONP2, COL4A5, APOBEC3B, ITM2A, PRKAR2B, HBB, SALL2, SCARA3, SLC43A3, ERBB4, SHCBP1, RBM38, PAIP2B, PCCB, TBC1D8, WIPI1, ANO10, PPP2R3A, PDE4B, CDH6, FGFR1, OLFM1, PITRM1, NKG7, FLT3,
MSLN, SVIL, GCA, BIRC5, RGS1, TLE4, FMO2, PALMD, NR4A2, TCEAL9, CHD9, ESR1, FHL1, GNAL, LRIG1, PAPSS2, KIF5C, MYH2, ST3GAL6, EGR3, FKTN, ATP10D, CCR7, TNIK, GRAMD1C,
FOXJ2, RPL10, NNMT, NCALD, LARS1, PDZK1IP1, ERC1, IKZF1, FCER1A, GALNT6, AHI1, NOD2, TAL1, PRG2, RUVBL1, IL32, HMG20B, BSPRY, ARHGAP29, PLAUR, NTS, SORL1, PPP1R1A, FYCO1, SYT1,
HYOU1, FLRT3, TNFAIP6, MAGED1, HAVCR1, SYBU, ACSL1, BCLAF1, DEGS1, BEX3, IL12RB2, MUC16, PDE4DIP, M6PR, AMPD3, WNT5A, TOB1, ARMCX1, LSM5, ABCB1, TRPS1, TNNI2, DMD, TLCD3A, CXCL5,
TFPI2, ANP32E, PKD2, NAP1L1, ADGRG6, ATP8B1, R3HDM2, CENPE, MS4A3, CRYBG3, PPIF, CAVIN3, FBLN5, EPRS1, GREB1, TOB2, DZANK1, IARS1, PDGFRL, SORBS1, HSDL2, ELF5, CEP170, ECHDC2, LPGAT1,
COBL, BCHE, PRR11, PLEK, ECI2, DENND3, CBX5, GFRA1, SHTN1, ATP10A, DIXDC1, GPR183, HSPB8, PTPN13, ADAMTS1, KCNJ16, P4HB, KAZN, CYP2B6, PRKACA, SUCO, CHEK2, VLDLR, SPARC, NANOG,
DDB2, CCN6, VPS13C, MFAP3L, CADM1, ETNPPL, ANO1, RADX, MSRB2, USP13, HBD, KRT23, TEX2, SNHG14, NRGN, PARP2, SERPINB8, PUF60, ATP8A1, KCNJ15, NKTR, NFIB, MYBL2, PDZD2, NOLC1

Link: https://ncbi.nlm.nih.gov/gene/7022
